SD-6-035-A9
Homo sapiens, Enrichr library LINCS L1000 Chem Pert Consensus Sigs

Set type: genes differentially expressed after treatment with a drug or compound
Resource: https://maayanlab.cloud/sigcom-lincs/#/Download

Up-regulated or higher (246):
ABAT, ABCB1, ACOX1, ACOX2, ACYP2, ADCY9, ADD3, ADH1A, ADH1B, ADIRF, ADO, AGR2, AGT, AGTR1, AHSG, AKAP7, ALB, ALDH6A1, ALDH8A1, ALDOB, AMACR, ANKRD46, ANPEP, APOA1, APOA2,
APOB, APOH, APOM, AQP1, ARL6IP5, ATF1, AURKA, AZGP1, BET1, BEX1, C1R, C1S, C3, C5, CAST, CCNA2, CCNB1IP1, CCNB2, CCND2, CD52, CDC42EP3, CDH1, CDH3, CDKN3, CDR2,
CFB, CLEC11A, CLIC1, CLIC4, CNIH1, CNOT8, COBL, COBLL1, COL15A1, COL2A1, COQ8A, CP, CPE, CREB3L2, CRISP3, CRYBG1, CRYL1, CXCL12, CYP2E1, CYP4A11, DAB2, DCTN4, DDX3Y, DIO1, DMAC2L,
DUSP3, EBAG9, EIF1AY, ELP5, ENPP1, EPCAM, EPS8, ESRP1, EXOC5, F5, F7, FGF13, FGFR3, FHL1, FN1, GALNT12, GALNT3, GC, GCH1, GLUD2, GLUL, GLYAT, GMDS, GMNN, GPHN,
GPNMB, GRIA2, GSTO1, GUCY1A1, HELZ, HP, HS2ST1, IGFBP5, IL17RB, INTS6, IPO5, ITGB1BP1, ITPR3, KDM5D, KRT19, KRT5, LEMD3, LETMD1, LGALS3, LY6E, MAGEA3, MAMLD1, MAN1A1, MAP3K5, MAP7,
MMP9, MOCOS, MREG, MRS2, MT1F, MT1G, MT1M, MT1X, MXRA7, MYBL1, NDRG2, NFAT5, NOL11, NPIPB3, NPY1R, NT5E, NUP85, OAS3, OGG1, PAH, PAN2, PCK1, PCP4, PCTP, PDXDC1,
PDZK1, PER2, PERP, PGAM1, PHACTR2, PIK3R1, PIPOX, PITPNC1, PLAU, PLG, PNN, POLR2K, PPL, PPP2R5E, PRDX4, PRKD3, PSMB8, PSMB9, PSMF1, PTER, PURA, PXMP2, QPCT, RADX, RARRES1,
RASA4, RBBP8, RBL2, RBM34, RBP4, RHOBTB3, RIDA, RNF125, RNF128, RNFT1, RPRD1A, RPS4Y1, SCML1, SERPINA1, SERPINA5, SERPINC1, SERPIND1, SERPINE2, SERPINF1, SFRP1, SGPP1, SHLD2, SIAH2, SLC19A2, SLC27A2,
SLC39A6, SLC39A8, SNAI2, SORBS1, SORBS2, SRSF1, TACSTD2, TAP1, TENT5A, TFF1, TFPI, TGFBR2, TGFBR3, TIMP3, TMEM14B, TMEM260, TMEM47, TMEM50B, TNC, TNFRSF11B, TNNT1, TPGS2, TPSAB1, TRAM1, TRH,
TRIM14, TSPAN1, TSPYL5, TWSG1, UAP1, UFL1, UGT2B28, UGT2B4, USP9Y, UTP18, VTN, XPO7, ZCCHC14, ZDHHC11, ZFYVE21, ZNF124, ZNF136, ZNF24, ZNF443, ZNF512B, ZNF652

Down-regulated or lower (248):
ABCA1, ABCG2, ABLIM1, ACADVL, ADA, ADA2, ADAM19, ADGRE1, ADGRE5, ADGRL2, AKAP12, AKR1B10, ALCAM, ALDH1A3, ALDH2, ALOX15B, ALOX5, ALOX5AP, AMIGO2, ANXA3, APBB2, APOBEC3A, APOBEC3B, ARHGDIB, ARHGEF4,
ARMCX2, ASNS, ATF4, ATP2A3, ATP6V1D, AXL, BASP1, BAX, BMX, BOP1, BTG2, C1QB, C5AR1, CALML5, CAV2, CD27, CD40, CD55, CDH17, CDK16, CDSN, CFTR, CHAC1, CHST15, CHST2,
CHST7, CLIP2, CNPY3, COL3A1, COL4A5, COL9A2, CRABP1, CRIP1, CSF2RB, CTNND1, CX3CR1, CXCL1, CXCL2, CXCL5, CXCL8, CYP4B1, DDX3X, DEPP1, DIPK1A, DKK1, DMXL2, DOK5, DPYSL3, DSC1, DUOX1,
EBI3, EEF1D, EGLN3, EGR3, EHD2, ENAH, ENTPD1, EPB41L4B, EPHA3, FA2H, FABP7, FAIM, FCGR3B, FLG, FLNB, FOXO1, FSD1, GABRE, GALC, GALNT6, GAP43, GATA6, GCNT3, GFAP, GJA1,
GOLM1, GPM6A, GPRC5A, GPRC5B, GSTP1, GULP1, HAL, HILPDA, HLA-DPB1, HNRNPA0, HOXB2, HOXB7, HSPG2, HTRA1, IARS2, ICAM2, IDH2, IER2, IER5, IKZF1, IL13RA2, IL32, IL33R, INAVA, INHBB,
INSR, JADE3, JAG1, JAG2, JCHAIN, JUNB, KCNJ2, KIF21B, KLK10, KLK11, KLK6, KLK8, LAMP5, LCN2, LIMCH1, LOXL2, LRIG1, MAGEA4, MAP4K4, MAP7D1, MCAM, MDK, METRN, MGLL, MLLT11,
MRPS16, MTUS1, MZB1, NAV2, NDRG4, NEFH, NEFM, NES, NID2, NLRP2, NMU, NOTCH3, NXN, OLFML2A, OXA1L, P3H2, PALMD, PAX5, PBX1, PEG10, PELI1, PFN2, PGF, PGGHG, PIP,
PITX2, PLAAT3, PLAC8, PLBD1, PLIN3, PLK2, PNMA2, POLR2I, POU2AF1, PPFIBP2, PRDX1, PRPF4, PRSS3, PTP4A3, QKI, RAB11FIP1, RAPGEF2, RASSF2, RGS4, RGS5, RHOB, RIMS3, RIN2, RPS6KA2, RTN2,
S100A12, S100A7, SCGB1D2, SCGB2A1, SCGB2A2, SERPINB2, SHOX2, SLC17A6, SLC26A3, SLC7A11, SMCO4, SNX7, SOX11, SQSTM1, STAB1, STC2, STMN2, SULT1B1, SUPV3L1, SYNPO, TACC2, TAF10, TFRC, TLR4, TM4SF1,
TM9SF3, TNFAIP2, TNFSF10, TPD52, TPM2, TSPAN8, TUBB4B, TUFT1, TYMP, TYRP1, UBA1, UCP2, UPP1, VASH1, VPS28, VWF, WDTC1, ZBTB18, ZC3H12A, ZEB1, ZFAND5, ZMAT3, ZNF423
